Organism: Homo sapiens
Source: Enrichr library LINCS L1000 Chem Pert
Set type: genes differentially expressed after treatment with a drug or compound
Resource: https://clue.io/

Up-regulated or higher (21):
NEAT1 SDC2 MXRA5 MLPH CADM1 SCGB2A2 LRP4 TCIM MYO5C RFX5 TPBG ZMYND8 EVL EPCAM BMP7 PLK1 C1orf115 CXCR4 PRDX2 TFF3 LDLR

Down-regulated or lower (26):
ADRB2, CCL5, CX3CR1, DEFB1, DHRS2, DSE, EIF5A, ENC1, EREG, F2RL1, FAS, FKBP14, HAMP, IL18, KRT23, LRRC17, MAN1A1, MYC, MYLK, NRIP1, PLA2G2A, PLAGL1, SNRPB, SOD2, TFPI2,
WASHC4

Gene list: LJP005 MCF7 24H-LDN-193189-0.12
